# Global Cutll1 Lines Perhexiline GSE66014 1

Organism: Homo sapiens
Source: Enrichr library RNAseq Automatic GEO Signatures Human
Set type: genes differentially expressed between conditions of a GEO RNA-seq study

Up-regulated or higher (250):
ABCA7, ACACA, ACAT2, ACSF3, ADAM17, ADAMTS17, ADARB1, AKAP8L, ALDH1A2, ALDH5A1, ALS2, ANKRD50, APCDD1, ARHGAP12, ARL4C, ATP6AP1, ATP6V0A1, ATXN1, B4GALT5, BACH1, BAHCC1, BCHE, BEST3, BMF, BMPR2,
BRI3, BTG1, C6orf89, CACFD1, CALCOCO1, CAPG, CASD1, CBLB, CCNDBP1, CD28, CD38, CD46, CEP68, CERT1, CHFR, CHI3L2, CHMP1B, CILK1, CLCN6, CLSTN3, CMAHP, CR2, CREBRF, CRELD1, CSMD1,
CTDSP2, CYFIP2, CYP51A1, DCAF5, DDIT3, DENND11, DENND2D, DENND5A, DHCR24, DHCR7, DLGAP4, DNAJB9, EEF1A1, EEF1G, EEIG1, EIF3F, EIF3L, ELK3, ELOVL5, ELOVL6, EPG5, ERGIC1, ERN1, EVI2A, FADS1,
FADS2, FAM117A, FAM120AOS, FASN, FBXL20, FBXO32, FCGBP, FCMR, FDFT1, FDPS, FLCN, FLNB, FNIP1, FTH1, FTL, FYRD1, GAB2, GABARAPL1, GID4, GM2A, GNS, GRAMD4, GRID2IP, GRINA, H1-0,
HBEGF, HBP1, HES1, HMGCR, HMGCS1, HPS4, HSD17B7, HSDL1, HSPA5, IDH1, IDI1, INSIG1, JAML, KCTD1, KIZ, KLHL24, KLHL36, LAMP2, LDC1P, LDLR, LIG4, LINC03040, LPAR5, LPCAT1, LPIN1,
LRP10, LRRC75A, LSS, LZTFL1, MAGED2, MAP4K4, MARCHF6, MCTP1, MED13L, MFGE8, MGAT4A, MIA3, MMAB, MOB1B, MSL2, MSMO1, MTHFR, MVD, MZB1, NEU1, NOP53, NPC2, NR1D2, NSG1, OPTN,
OSTM1, P2RY8, PACSIN1, PAFAH2, PALM2AKAP2, PDE3B, PDGFC, PFKFB2, PGPEP1, PI16, PIK3C2B, PINK1, PITPNM2, PLCL1, PLEKHG1, PLXNB1, PPM1K, PRCP, PSAP, PTCRA, PTPN22, QPRT, RAB37, RAB5B, RACK1,
RAG1, RAPGEF5, RASGRP1, RDH11, RENBP, REPIN1, RESF1, RFX8, RHOBTB3, RHOH, RNF145, RNF149, RNF216, RPL10, RPL13A, RPL15, RPL5, RPL9, RPLP0, RPS27, RRAGC, RRN3P3, RUBCNL, RUFY3, S100A11,
S1PR1, SAT2, SC5D, SCD, SELPLG, SERINC1, SERINC5, SFXN3, SHISA2, SLC25A23, SLC6A20, SNHG32, SNN, SOX4, SPN, SPON2, SPTLC2, SQLE, SREBF2, SRGAP3, STARD4, STAT2, TCF7, TDRD9, TIA1,
TM7SF2, TMEM71, TP53INP1, TPP1, TPT1, TRBC1, TRBV6-6, TRPC4AP, TSC22D1, TTC17, TUBA1A, TXNIP, UBE2H, UGP2, VAT1, VEGFA, WASHC2C, WBP1L, WDFY1, YPEL2, YPEL5, ZBTB40, ZBTB7C, ZC3HAV1, ZMAT3

Down-regulated or lower (250):
ACTB, CHAC1, AK2, POLG, NDRG1, CDC6, TAGLN2, IGF2BP1, HK2, SPC25, P4HA1, TAF15, ADD2, BUB1B, WDR76, SLC25A10, PABPC4, BNIP3, STC1, DTL, MELK, EBNA1BP2, ENO1, KIFC1, TPI1,
TRIM47, IMPA2, ALDH18A1, ALDOA, ASNS, NUDC, E2F7, PFKFB3, C12orf75, STC2, MRPL37, RAD23A, BRCA2, ACOT7, PGK1, HJURP, DIAPH3, JAM3, GPT2, ESCO2, SMC2, LTB, TUBG1, STIL, PHGDH,
PHB1, GYPC, NR4A1, TRIP13, NCAPH, SKA3, EXO1, ACTG1, SLC20A1, SKA1, GARS1, NAA38, SELENOW, RTN4RL2, PSMC3, TNFRSF8, PLEKHA7, UBE2T, SFXN4, TIMELESS, PHF19, CORO1B, FANCI, MIF, MCM8,
GPI, GTF3C5, VLDLR, MCM10, CCNE2, CDC25A, ALDOC, KPNB1, SLC38A5, BMAL2, FANCD2, BNIP3L, NCAPD3, ATAD2, GAPDH, TCF19, MOB3A, EIF4EBP1, PRDX3, DSCC1, E2F8, MTHFD2, KIF15, CDCA5, PCK2,
PA2G4, RANBP1, MEA1, DBNDD2, POFUT4, KCNH2, RRM2, SLC1A4, PKP4, BCAT1, RUMY2, FOXM1, ANKZF1, ORC1, FEN1, ATAD5, BRCA1, ZWINT, MCM4, GBE1, RP5-850E9.3, NCAPG, PFKFB4, ERCC6L, LAMP3,
ZWILCH, DNA2, PRDX2, MYO19, AIF1L, RAD51, SHMT2, FIRRM, TEDC2, SLC2A1, EZH2, EGR1, PAICS, DTYMK, PFN1, GTSE1, NME1, CENPW, GINS4, POLD3, ABCG1, DYNC2I2, EGR3, NRN1, TICRR,
SLC16A3, C1QBP, SPAG5, PGAM1, GAS2L1, TRAF3, RNASEH2A, ALYREF, KIF26A, KNL1, TUBA1B, PKM, AK4, H2AX, CIP2A, SPC24, TYMS, OAS3, CTD-2116N17.1, SAE1, TK1, MTFP1, PSAT1, BATF3, BIRC5,
EIF4A3, SSRP1, PSMG1, MKI67, LIG1, FOS, RFX2, BRI3BP, WDR90, MYBL2, SLC6A9, INCENP, PRDX1, RRM1, ASF1B, MYH10, BLM, MLH1, POLQ, LONP1, FANCA, PALD1, COTL1, PCLAF, SMC1B,
KIF23, RTKN2, SLC7A5, ATP5MC1, SLC27A2, CHAF1A, WDR62, FAM162A, SHCBP1, HASPIN, NCAPG2, IL32, KNTC1, RFC5, SMC1A, LSP1, GNB4, IGFBP2, ESPL1, MTHFD1L, ARHGAP19, RADIL, CDC45, MTHFD1, KIF18B,
DHFR, PPFIA4, TUBA1C, GEN1, LDHA, MKNK2, NUP58, HSPD1, TMEM106C, CDCA3, TACC3, HELLS, DUT, RAD54L, HMGA1, AURKB, TUBB, CLSPN, PDK1, CEP152, EPHB2, HSPE1, CELSR3, EPB41L2, FAM111A

Study: GSE66014
